Organism: Homo sapiens
Source: Enrichr library LINCS L1000 Chem Pert
Set type: genes differentially expressed after treatment with a drug or compound
Resource: https://clue.io/

Up-regulated or higher (26):
- SELENOP (selenoprotein P)
- FZD7 (frizzled class receptor 7)
- INPP4B (inositol polyphosphate-4-phosphatase type II B)
- EFS (embryonal Fyn-associated substrate)
- KLHL21 (kelch like family member 21)
- VCAN (versican)
- KDM3A (lysine demethylase 3A)
- ABCA1 (ATP binding cassette subfamily A member 1)
- HOPX (HOP homeobox)
- HERC5 (HECT and RLD domain containing E3 ubiquitin protein ligase 5)
- AKR1C3 (aldo-keto reductase family 1 member C3)
- BBOX1 (gamma-butyrobetaine hydroxylase 1)
- VSNL1 (visinin like 1)
- KDM5D (lysine demethylase 5D)
- KRT6B (keratin 6B)
- PTN (pleiotrophin)
- ARID5B (AT-rich interaction domain 5B)
- CXCL14 (C-X-C motif chemokine ligand 14)
- SLC35F2 (solute carrier family 35 member F2)
- SFRP1 (secreted frizzled related protein 1)
- FOXG1 (forkhead box G1)
- NEFM (neurofilament medium chain)
- DLK1 (delta like non-canonical Notch ligand 1)
- SOX4 (SRY-box transcription factor 4)
- SIRT3 (sirtuin 3)
- KLF6 (KLF transcription factor 6)

Down-regulated or lower (26):
- ADIRF (adipogenesis regulatory factor)
- BACE2 (beta-secretase 2)
- BASP1 (brain abundant membrane attached signal protein 1)
- C3 (complement C3)
- CAV1 (caveolin 1)
- CAV2 (caveolin 2)
- CEACAM6 (CEA cell adhesion molecule 6)
- DDIT4 (DNA damage inducible transcript 4)
- EIF4G1 (eukaryotic translation initiation factor 4 gamma 1)
- FABP4 (fatty acid binding protein 4)
- FADS1 (fatty acid desaturase 1)
- FHL1 (four and a half LIM domains 1)
- GPRC5A (G protein-coupled receptor class C group 5 member A)
- HBEGF (heparin binding EGF like growth factor)
- HHEX (hematopoietically expressed homeobox)
- HILPDA (hypoxia inducible lipid droplet associated)
- JMJD6 (jumonji domain containing 6, arginine demethylase and lysine hydroxylase)
- LPL (lipoprotein lipase)
- MAT2A (methionine adenosyltransferase 2A)
- ME1 (malic enzyme 1)
- PIR (pirin)
- PLA2G2A (phospholipase A2 group IIA)
- SEL1L3 (SEL1L family member 3)
- TNFRSF21 (TNF receptor superfamily member 21)
- TUBB6 (tubulin beta 6 class V)
- VEGFA (vascular endothelial growth factor A)

Gene list: LJP006 LNCAP 3H-WYE-125132-0.37
